Organism: Mus musculus
Source: Enrichr library RummaGEO DrugPerturbations 2025
Set type: genes differentially expressed after treatment with a drug or compound
Resource: https://rummageo.com/

Up-regulated or higher (12):
Ipo11, ZNF236, Pprc1, Mcph1, Rps15, Gpnmb, Kif20a, Synj2, Areg, Mcf2l, Ankle2, Lyrm4

Down-regulated or lower (14):
- Cdk2ap1 (cyclin dependent kinase 2 associated protein 1)
- Actb (actin, beta)
- FTL
- Lgals1 (lectin, galactose binding, soluble 1)
- Cyren (cell cycle regulator of NHEJ)
- Fth1 (ferritin heavy polypeptide 1)
- Tstd2 (thiosulfate sulfurtransferase (rhodanese)-like domain containing 2)
- Rab35 (RAB35, member RAS oncogene family)
- Ep300 (E1A binding protein p300)
- 4933427D14Rik (RIKEN cDNA 4933427D14 gene)
- Notch2 (notch 2)
- Pigb (phosphatidylinositol glycan anchor biosynthesis, class B)
- Zbtb41 (zinc finger and BTB domain containing 41)
- Syn3 (synapsin III)

Set: GSE86021 0 V 3 CRENOLANIB MOUSE
Study: GSE86021
